Organism: Homo sapiens
Source: Harmonizome dataset LINCS L1000 CMAP Signatures of Differentially Expressed Genes for Small Molecules
Set type: small molecule perturbation
Association: gene-small molecule associations by differential expression of gene following small molecule perturbation
Measurement: gene expression by L1000 assay

Increased expression (77):
1060P11.3, ACTG2, ADGRL2, AHSP, ALB, ARG2, ATF3, AZGP1, BLNK, BTG2, CA2, CAST, CCND2, CD40, CHGB, CHI3L1, CNN1, COL4A5, COL4A6, CPE, CXCL10, CXCL11, CXCL9, CYP3A5, DPP4,
DSG2, DST, FABP6, FILIP1L, GAGE3, GATA3, GNLY, HBD, HPGD, IDO1, IGHM, IGL, IPO13, KLK2, KLK3, KRT23, LGALS2, LOC100505650, MEIS2, MSMB, NEFH, NIBAN1, OLFM4, PAGE4, PCK2,
PCP4, PDE4B, PLA2G4A, PLCB1, PLN, PON3, PPP1R13B, PRKCH, PTGER4, RBM15B, RTN2, S100A12, S100A8, S100A9, SCGB1D2, SCGB2A1, SCPEP1, SEZ6L2, SLC6A8, SOCS2, SULF1, TACSTD2, TARP, TFAP2A, TMEM158,
TRD, TRDV3

Decreased expression (37):
MARCKS, SRPX, PSIP1, HOXC10, LTBP3, BAG2, AK1, MSX1, SLC16A3, GRWD1, ID1, IGFBP4, TSKU, AP2B1, UAP1, UCHL1, GALNT10, ZBTB38, SERPINE2, CXCL8, S100A2, LAGE3, AGR2, MET, HOXC6,
TNPO1, GPX3, GANAB, IFITM1, UGCG, RPA3, BTN3A2, ALDH3A1, EIF5A, DDX17, TM9SF3, CHPT1

Gene set: BRD-A20131130_2,5-dideoxyadenosine_HCC15_6.0_h_10.0_um
